Gene set: SA-247615
Species: Homo sapiens
Database: Enrichr library LINCS L1000 Chem Pert Consensus Sigs
Set type: genes differentially expressed after treatment with a drug or compound
Resource: https://maayanlab.cloud/sigcom-lincs/#/Download

Up-regulated or higher (248):
MICAL2, CCR7, MACF1, CAV1, PRR7, IGSF3, EFNA1, FLNB, KRT7, ARHGAP29, MET, CCNB2, EGR3, CD59, AMIGO2, FILIP1L, ELK3, IFNGR2, CRYBG1, KRT8, SYNM, KRT14, SLC7A11, CD55, KLK2,
AXL, TACSTD2, LOXL2, RHOC, EFEMP1, ITGB4, POLR2K, MAGEA12, SMURF2, PMP22, MLPH, S100A2, NBPF10, PLAT, LIF, TFAP2C, WSB1, ITGA3, IER3, DSG3, NKX3-1, MBNL1, DLGAP5, CAPN2, KRT17,
NINJ2, SERPINB5, NMU, CCN1, PALLD, HOXC6, MKNK1, VAMP8, FN1, ELOVL5, SEMA3C, CD14, GAS2L1, PLXNB2, ABCC4, THBS1, LAPTM4B, SPOCK1, FPR1, COL7A1, DKK1, LAMA5, PDGFC, SMAD3, CRISPLD2,
STAT6, CHST15, RIN2, WSB2, PLK1, FADS1, MMP10, DOCK9, FSTL1, WWTR1, PFKM, FADS2, ZNF185, TLR4, ADARB1, CNN3, CLEC2B, ST6GAL1, ERBB2, EPHA2, NAV2, LIMCH1, AHSG, ALDH1A3, ELF3,
F3, IGFBP4, PTGS2, TP53BP2, INPP4B, SORL1, APOBEC3B, MMD, PHLDA1, CDC20, ARHGDIB, TICAM1, TM4SF1, BICC1, JPT1, IGF1R, FZD6, ABCC3, C3, INHBA, HMGCS1, CXCL1, SPON1, HOXB2, PXDN,
KRT15, LGALS1, RUNX3, NUP85, ISLR, PLAAT3, ZFP36L1, WWC1, ADORA2B, TSPAN4, PPT1, TRIM29, CAV2, SLC20A1, COL6A3, CDKN1A, BAG2, GSTM3, AHNAK2, SLC43A3, KLK3, PMEPA1, SCNN1A, CST6, P2RY13,
AEBP1, RHOB, NLRP2, DHCR24, CBX1, SRPX2, LAMB3, TGFA, SDC4, ICAM1, DPYSL3, IKZF1, JPT2, MAPK6, CSGALNACT1, IL1A, SYNE2, KLK10, ACOT9, CST1, CHL1, SAT1, BASP1, GDF15, SERPINA6,
LAMC2, SFN, HSPA6, STK17A, COLEC12, EZR, COL9A2, BST2, ZNF586, KLK11, CYP4B1, ZNF395, KRT19, EPS8L2, CX3CR1, DGKA, GBP2, INHBB, S100A10, TNFAIP2, S100A12, MICB, MYH11, PLAU, SOX9,
SUN1, SERPINA1, ANPEP, MMP11, CXCL8, GPRC5A, TMPRSS2, ANXA1, CSRP2, NFATC1, MAGEA3, SCUBE2, EEF1A2, ARPP19, KIF20A, NXN, TBC1D9, FSCN1, ANXA3, SPINT1, PIK3CD, TCL1A, SLC1A1, DLC1, LCP1,
FOSL1, KRT18, IFNAR2, NNMT, ALB, DSG2, PDGFRA, SNX10, IL7R, LTBP2, LEF1, ENTPD3, ADIRF, SLCO4A1, TSPAN1, ALCAM, KRT23, PFKP, RIPOR1, FHL2, PAX5, HSPA8, SLC16A5

Down-regulated or lower (241):
AKR7A3, KDM3A, ATF5, SUCLG1, MYLIP, MXI1, PLTP, FAIM2, OLFM4, ARL6IP4, PYCARD, SCG2, SRGN, UNG, PCLO, FBXO11, GLCE, TRIM24, POLR3F, S100B, IFITM1, GMDS, CPEB1, CLEC11A, NDUFA7,
PTCH1, TSPAN7, TMEM38B, CA2, COQ8A, WASHC4, IFI6, ASCL1, IGF1, RSAD2, HPGD, TMEM45A, DCUN1D4, CADPS2, USH1C, TRAPPC2L, ZNHIT1, CADM1, UCHL1, BCHE, CCDC86, EDF1, OSER1, EIF2AK3, ZNF394,
STK38L, BEX1, CLINT1, GRB14, NDUFB2, ALDH9A1, NDUFB8, NDUFA1, CREG1, NRCAM, FABP7, AAMDC, NPDC1, YIPF5, ICAM3, SLC6A15, ATP5MC2, LZTFL1, SHOC2, PRTN3, ORM1, RAP2C, COX6A1, TMEM59, PSMG2,
ATP5MF, AP3S1, ARMCX1, FAM8A1, CXCL12, SYT1, PTN, PIN1, PLD3, RPL35, ITGB1BP1, CYBA, BTBD3, OGFOD1, ALDH1A1, ZCCHC2, CNIH3, RNF128, GPNMB, NEU1, PTEN, IFI44L, BSCL2, PCSK1, PTP4A3,
MINPP1, C2CD2L, CDK7, RBM48, RNF167, IMPACT, AP3B2, SH3BGRL, ATG4B, CCP110, PYROXD1, TENT5C, BUD31, EML1, DBF4, MLEC, FIS1, ATRAID, DEF8, RGS5, TM9SF3, RPS4Y1, PLCB4, HLA-DQA1, YPEL5,
MFF, HAGH, LGALS3, CRABP1, EEF1B2, ACYP2, CTSG, ELANE, KLHDC10, CDK2AP2, TOMM70, RELN, ALDOA, SEMA6A, ARFGEF2, ELMO2, AOC1, MSX1, CITED1, SNRK, TMED10, TXNL1, UXT, NEFM, GOLGA7,
KAT6A, YWHAB, BRD2, CRBN, CHGB, CCND2, CD164, GNAS, SPATS2, INA, RMC1, TAC1, KRCC1, PCP4, HSPA13, CETN2, ATP5F1D, GSN, UBL5, TLK2, CDK5, MAP2K5, BBX, TMEM255A, SLC30A1,
EGFL6, MAGT1, CDH2, SLC35D1, PDK1, ITM2A, RETREG1, CHI3L1, SPINK2, SNRPD2, TENT5A, ALDH1A2, AHCY, SEZ6L2, CBLB, PDCD4, CTSA, TAF10, ENPP2, KCNK3, MAN2A1, WT1, ALDH2, GATB, INSM1,
FAU, DACH1, SSR4, THAP10, PPP1R3C, GMCL1, SLC35A1, NSDHL, RNF103, BET1, PPP1R16B, SLC26A3, SNX11, RGS1, OAT, GSTP1, ID2, TMEM231, COX5B, PEX11B, GSTK1, RAD9A, RPL36, ATP6V1F, JAM3,
SCG5, SH3YL1, ISCU, HGF, PIP5K1B, AKR1B10, EXOSC4, JCHAIN, EIF1AY, AZU1, CASP2, ELOVL4, DNAJB9, PPIB, ACTR3B, PLA2G15
